Experiment: SP140 KD PBMC HUMAN GSE83381 RNASEQ UP
Species: Homo sapiens
Database: ChEA3 benchmark signatures
Content: genes that go up after a single transcription factor is knocked out, knocked down or overexpressed (GEO study)

Genes (197):
RPS16, INPP5D, P2RY6, RPSA, CD4, VOPP1, CXCR2P1, RPL15, RPS27, RPS15, RPS8, CTSZ, FGL2, ARPC1B, RPS3, TGFBR2, EEF1A1, RPLP2, MMP9, RPS19, ALDH1A1, IFITM3, TXNDC5, RPL19, IGLC2,
ERP29, UBA52, RPL37, CPVL, FCGRT, PGK1, PSME1, GNAS, RPL7A, ATF5, RPS23, IFI6, COTL1, GNAI2, HSP90AB1, RPL41, MAN2B1, CD14, GAPDH, ALDOA, RPLP1, RPL26, AOAH, RPS20, CD74,
TMEM176B, PECAM1, BST2, SLAMF8, TPT1, PRDX1, ITGB2, CARD11, TMSB4X, IRF7, TOX4, RPS14, PAX5, RPS5, RPS2, DNASE2, B2M, KLF13, IFITM1, IFIT1, RAC2, GALM, RIN2, HLA-DPB1, RPS29,
HNRNPA1, RPL27A, TYROBP, CFL1, HSPA8, RNASET2, SECTM1, RPL10A, RPS18, TXNIP, TCL1A, APOE, CD163, SYNGR2, RPLP0, RPL11, RPS6, IL4I1, RPS4X, CD37, EEF2, ANXA6, RPL4, HLA-E, RPL12,
TNFSF13, PSMB8, CSF1R, HPSE, CLEC7A, RPL5, IFI30, RPL14, TMSB10, RACK1, RPL3, ST6GAL1, FUCA1, CST3, GRK2, PPIA, CXCL11, SELL, IGKC, ARHGDIB, CBR1, IFNGR2, FAM78A, CYBA, CTSH,
CTSC, C1QA, C1QB, IDH2, RPL17, CD79A, RPL35, PARP10, CD81, HLA-C, RPL6, C1QC, FERMT3, ACTB, FCGR3A, ITM2B, RPS11, MT2A, EVL, RPS25, HNRNPA2B1, RPL13A, MPEG1, RPL29, ISG20,
GPX1, TUBA1B, MS4A6A, LGALS3BP, TGFBI, RPL7, RPS7, OAZ1, PFN1, RPL18A, RPL37A, IGHM, MS4A1, ATP5F1B, NPM1, CORO1A, ACTG1, ETS1, RIPOR2, LY6E, ITGAL, IFITM2, RPS3A, RPS10, PTMA,
RPL8, RPL30, PABPC1, RPL18, LAPTM5, LDHB, RPL28, SCGB1D1, HMGA1, HLA-B, ATP5F1A, OAS2, EEF1G, NUCLEOLIN, HSPD1, IGFBP4, RPS27A, GRB2, LIMD2, SLC25A6, CSK, RPL32
